Organism: Homo sapiens
Source: Harmonizome dataset LINCS L1000 CMAP Signatures of Differentially Expressed Genes for Small Molecules
Set type: small molecule perturbation
Association: gene-small molecule associations by differential expression of gene following small molecule perturbation
Measurement: gene expression by L1000 assay

Increased expression (59):
- KRT7 (keratin 7)
- AKR1B1 (aldo-keto reductase family 1 member B)
- 1060P11.3
- GAL (galanin and GMAP prepropeptide)
- SLC1A3 (solute carrier family 1 member 3)
- MPPED2 (metallophosphoesterase domain containing 2)
- TSC22D1 (TSC22 domain family member 1)
- ME1 (malic enzyme 1)
- CYP1B1 (cytochrome P450 family 1 subfamily B member 1)
- PLAGL1 (PLAG1 like zinc finger 1)
- TGFBI (transforming growth factor beta induced)
- SFTPA2 (surfactant protein A2)
- GATA3 (GATA binding protein 3)
- NID2 (nidogen 2)
- CST3 (cystatin C)
- RCAN2 (regulator of calcineurin 2)
- DSP (desmoplakin)
- SEPTIN6 (septin 6)
- BASP1 (brain abundant membrane attached signal protein 1)
- DST (dystonin)
- RAB31 (RAB31, member RAS oncogene family)
- PTPRN2 (protein tyrosine phosphatase receptor type N2)
- AUTS2 (activator of transcription and developmental regulator AUTS2)
- TRD (T cell receptor delta locus)
- GCLC (glutamate-cysteine ligase catalytic subunit)
- AKR1C1 (aldo-keto reductase family 1 member C1)
- SYBU (syntabulin)
- ALDH1A1 (aldehyde dehydrogenase 1 family member A1)
- FOLR1 (folate receptor alpha)
- MAP3K8 (mitogen-activated protein kinase kinase kinase 8)
- AMPD3 (adenosine monophosphate deaminase 3)
- PLD3 (phospholipase D family member 3)
- SELENOP (selenoprotein P)
- IRF8 (interferon regulatory factor 8)
- REEP1 (receptor accessory protein 1)
- ABCC6 (ATP binding cassette subfamily C member 6)
- CLCA2 (chloride channel accessory 2)
- RBP1 (retinol binding protein 1)
- ZNF652 (zinc finger protein 652)
- TPD52L1 (TPD52 like 1)
- RNF167 (ring finger protein 167)
- GSTA4 (glutathione S-transferase alpha 4)
- LY86 (lymphocyte antigen 86)
- GRIA2 (glutamate ionotropic receptor AMPA type subunit 2)
- GCLM (glutamate-cysteine ligase modifier subunit)
- NT5DC2 (5'-nucleotidase domain containing 2)
- FAIM (Fas apoptotic inhibitory molecule)
- MPP1 (MAGUK p55 scaffold protein 1)
- SFTPB (surfactant protein B)
- SLC25A14 (solute carrier family 25 member 14)
- TNFSF10 (TNF superfamily member 10)
- PIK3R1 (phosphoinositide-3-kinase regulatory subunit 1)
- KRT6A (keratin 6A)
- ADARB1 (adenosine deaminase RNA specific B1)
- PRF1 (perforin 1)
- ARID4B (AT-rich interaction domain 4B)
- REG1A (regenerating family member 1 alpha)
- SLC27A2 (solute carrier family 27 member 2)
- CLU (clusterin)

Decreased expression (40):
FABP4, EIF5, SGCE, KRT23, CYCS, DOK5, ALB, PPP1R3C, ATF5, VCL, ECM1, MAFF, HAT1, SPARC, CDC42BPA, FN1, CLEC11A, ISG20, MOK, ACSL3, PRRC2C, RFTN1, IGFBP3, CD52, ANXA1,
CAV1, H4C3, UBE2E3, CD200, ARNT2, ROBO1, DDX21, RGCC, MRPS16, MYH10, SFRP1, DPYSL2, PEG10, DENND1B, ACP1

Set: BRD-K57179821_-666_A375_6.0_h_10.0_um
